Gene set: CPC006 COV644 6H-perhexiline maleate-10.0
Species: Homo sapiens
Database: Enrichr library LINCS L1000 Chem Pert
Set type: genes differentially expressed after treatment with a drug or compound
Resource: https://clue.io/

Up-regulated or higher (124):
GPR107, ARHGAP28, CCL18, TRIM13, AP1M2, ADH5, AOX1, EZH1, FTSJ1, RALBP1, FZD3, CD44, GPATCH1, CEP83, PSMD9, CDC40, CAV1, CEP72, TAF4, SMNDC1, MNAT1, ASRGL1, CBFA2T2, FEZ2, ARID5B,
KIF5C, TM2D3, CDHR1, EMC7, ESR1, AGO2, NALF2, CHRDL1, CNOT3, AK2, ATP5F1D, ANXA11, PDE4DIP, CRISP1, KDM6A, CD80, CARMIL1, CLDN7, IL13RA1, ATP11A, FAM149B1, DDX28, NABP1, PPIA, CNOT8,
NOTCH1, CDH6, IL27RA, DMWD, AKR1C3, URI1, APOE, CDH3, C5, ATP1A1, BCR, ERLIN1, HNRNPA3, KRTAP9-9, GABBR2, CLDN15, ATP2C1, PCM1, MELK, CACNG4, LAP3, CALU, CCR9, ARL6IP1, FMO2,
MCTP1, C1orf35, COPZ2, ARHGAP35, ANK2, GAR1, ARHGAP33, EN1, CA12, HNRNPAB, CCL25, SH3BP5, CPN2, CLEC7A, PPFIBP2, PHKB, REG1CP, RBM15B, TFPI, EPOR, CLPX, IFI44L, ADAMTS7, L1CAM, CACNG5,
HLF, ATP2B1, MEAK7, NOS3, DBH, ART1, FAIM, ARIH1, SYK, HOMER2, AKR1B1, SLC27A3, AQP1, IL22RA1, LEPR, LSM14A, TCP10L3, DPT, CAPN10, ACSF2, EP400, RAD51C, ARHGEF3, APEH

Down-regulated or lower (81):
- ACAA2 (acetyl-CoA acyltransferase 2)
- ACSL5 (acyl-CoA synthetase long chain family member 5)
- ACTL7A (actin like 7A)
- ADA (adenosine deaminase)
- ADGRB3 (adhesion G protein-coupled receptor B3)
- AGRN (agrin)
- AHCYL2 (adenosylhomocysteinase like 2)
- AICDA (activation induced cytidine deaminase)
- AIF1 (allograft inflammatory factor 1)
- ALDH3B1 (aldehyde dehydrogenase 3 family member B1)
- ALG12 (ALG12 alpha-1,6-mannosyltransferase)
- ANGPT1 (angiopoietin 1)
- APOA1 (apolipoprotein A1)
- APOBEC3A (apolipoprotein B mRNA editing enzyme catalytic subunit 3A)
- ASAP3 (ArfGAP with SH3 domain, ankyrin repeat and PH domain 3)
- ATP6V0E1 (ATPase H+ transporting V0 subunit e1)
- BCAT2 (branched chain amino acid transaminase 2)
- BPIFA1 (BPI fold containing family A member 1)
- C6orf62 (chromosome 6 open reading frame 62)
- CA5BP1 (carbonic anhydrase 5B pseudogene 1)
- CACNB2 (calcium voltage-gated channel auxiliary subunit beta 2)
- CALY (calcyon neuron specific vesicular protein)
- CAPN9 (calpain 9)
- CAPZB (capping actin protein of muscle Z-line subunit beta)
- CCKBR (cholecystokinin B receptor)
- CCNB1 (cyclin B1)
- CCND2 (cyclin D2)
- CCT8L2 (chaperonin containing TCP1 subunit 8 like 2)
- CD33 (CD33 molecule)
- CD93 (CD93 molecule)
- CDC14B (cell division cycle 14B)
- CDKN2A (cyclin dependent kinase inhibitor 2A)
- CEP135 (centrosomal protein 135)
- CHN2 (chimerin 2)
- CLCA2 (chloride channel accessory 2)
- CNDP2 (carnosine dipeptidase 2)
- COA3 (cytochrome c oxidase assembly factor 3)
- COL10A1 (collagen type X alpha 1 chain)
- COPB2 (coat protein complex I subunit beta 2)
- COX5A (cytochrome c oxidase subunit 5A)
- CPNE6 (copine 6)
- CRYBB1 (crystallin beta B1)
- CYP1A2 (cytochrome P450 family 1 subfamily A member 2)
- DHX38 (DEAH-box helicase 38)
- DRD1 (dopamine receptor D1)
- DUSP7 (dual specificity phosphatase 7)
- DYRK2 (dual specificity tyrosine phosphorylation regulated kinase 2)
- EMC8 (ER membrane protein complex subunit 8)
- ENTPD4 (ectonucleoside triphosphate diphosphohydrolase 4)
- FERMT2 (FERM domain containing kindlin 2)
- FOXG1 (forkhead box G1)
- GABRP (gamma-aminobutyric acid type A receptor subunit pi)
- GTF2E2 (general transcription factor IIE subunit 2)
- HTR3A (5-hydroxytryptamine receptor 3A)
- IQCH (IQ motif containing H)
- JAG1 (jagged canonical Notch ligand 1)
- KAZN (kazrin, periplakin interacting protein)
- LOC100505650
- NPRL2 (NPR2 like, GATOR1 complex subunit)
- OXSM (3-oxoacyl-ACP synthase, mitochondrial)
- PPARD (peroxisome proliferator activated receptor delta)
- PPIB (peptidylprolyl isomerase B)
- PPID (peptidylprolyl isomerase D)
- PPT1 (palmitoyl-protein thioesterase 1)
- PRPF4 (pre-mRNA splicing tri-snRNP complex factor PRPF4)
- PTPN13 (protein tyrosine phosphatase non-receptor type 13)
- RACK1 (receptor for activated C kinase 1)
- RNMT (RNA guanine-7 methyltransferase)
- TACC2 (transforming acidic coiled-coil containing protein 2)
- TWF2 (twinfilin actin binding protein 2)
- WWC2 (WW and C2 domain containing 2)
- ZNF783 (zinc finger protein 783)
- ZNF821 (zinc finger protein 821)
- ZNF83 (zinc finger protein 83)
- ZNF862 (zinc finger protein 862)
- ZNHIT2 (zinc finger HIT-type containing 2)
- ZNHIT6 (zinc finger HIT-type containing 6)
- ZSCAN12 (zinc finger and SCAN domain containing 12)
- ZSCAN16 (zinc finger and SCAN domain containing 16)
- ZYX (zyxin)
- ZZEF1 (zinc finger ZZ-type and EF-hand domain containing 1)
